LJP006 MCF7 24H-GSK-2126458-0.12
Homo sapiens, Enrichr library LINCS L1000 Chem Pert

Set type: genes differentially expressed after treatment with a drug or compound
Resource: https://clue.io/

Up-regulated or higher (106):
- ZNF91 (zinc finger protein 91)
- APOLD1 (apolipoprotein L domain containing 1)
- HLA-E (major histocompatibility complex, class I, E)
- CX3CL1 (C-X3-C motif chemokine ligand 1)
- WDR45 (WD repeat domain 45)
- CAMLG (calcium modulating ligand)
- PYCARD (PYD and CARD domain containing)
- MGLL (monoglyceride lipase)
- KIZ (kizuna centrosomal protein)
- SPATA20 (spermatogenesis associated 20)
- HNMT (histamine N-methyltransferase)
- ARHGAP32 (Rho GTPase activating protein 32)
- RGS10 (regulator of G protein signaling 10)
- TNFSF10 (TNF superfamily member 10)
- MLPH (melanophilin)
- EMP1 (epithelial membrane protein 1)
- ANKRD36B (ankyrin repeat domain 36B)
- EIF3F (eukaryotic translation initiation factor 3 subunit F)
- ZKSCAN1 (zinc finger with KRAB and SCAN domains 1)
- HSD17B11 (hydroxysteroid 17-beta dehydrogenase 11)
- QARS
- CCNG1 (cyclin G1)
- KLHL24 (kelch like family member 24)
- RALGDS (ral guanine nucleotide dissociation stimulator)
- IGBP1 (immunoglobulin binding protein 1)
- CCNG2 (cyclin G2)
- FOSB (FosB proto-oncogene, AP-1 transcription factor subunit)
- PCBP2 (poly(rC) binding protein 2)
- DALRD3 (DALR anticodon binding domain containing 3)
- H2AC6 (H2A clustered histone 6)
- TSPAN1 (tetraspanin 1)
- HBP1 (HMG-box transcription factor 1)
- ERBB3 (erb-b2 receptor tyrosine kinase 3)
- SLC39A6 (solute carrier family 39 member 6)
- LETMD1 (LETM1 domain containing 1)
- COLEC12 (collectin subfamily member 12)
- EIF4B (eukaryotic translation initiation factor 4B)
- LXN (latexin)
- POLR1D (RNA polymerase I and III subunit D)
- EGR1 (early growth response 1)
- EGR2 (early growth response 2)
- IER5 (immediate early response 5)
- CDK5RAP3 (CDK5 regulatory subunit associated protein 3)
- EVL (Enah/Vasp-like)
- KDM3A (lysine demethylase 3A)
- RSL1D1 (ribosomal L1 domain containing 1)
- ACKR3 (atypical chemokine receptor 3)
- FXYD3 (FXYD domain containing ion transport regulator 3)
- SAT1 (spermidine/spermine N1-acetyltransferase 1)
- DIAPH2 (diaphanous related formin 2)
- FXR1 (FMR1 autosomal homolog 1)
- KLF6 (KLF transcription factor 6)
- YPEL5 (yippee like 5)
- ERBB2 (erb-b2 receptor tyrosine kinase 2)
- PSD3 (pleckstrin and Sec7 domain containing 3)
- LAMP5 (lysosome associated membrane protein 5)
- BHLHE41 (basic helix-loop-helix family member e41)
- DUSP1 (dual specificity phosphatase 1)
- AHNAK (AHNAK nucleoprotein)
- CTDSP2 (CTD small phosphatase 2)
- WASL (WASP like actin nucleation promoting factor)
- PNRC1 (proline rich nuclear receptor coactivator 1)
- HES1 (hes family bHLH transcription factor 1)
- CAMK2N1 (calcium/calmodulin dependent protein kinase II inhibitor 1)
- AMIGO2 (adhesion molecule with Ig like domain 2)
- SMAD3 (SMAD family member 3)
- HMOX1 (heme oxygenase 1)
- SOX9 (SRY-box transcription factor 9)
- MZF1 (myeloid zinc finger 1)
- DHRS3 (dehydrogenase/reductase 3)
- TMSB15A (thymosin beta 15A)
- STON1 (stonin 1)
- ADAM10 (ADAM metallopeptidase domain 10)
- RPS11 (ribosomal protein S11)
- CDK19 (cyclin dependent kinase 19)
- MINDY1 (MINDY lysine 48 deubiquitinase 1)
- IER2 (immediate early response 2)
- ZNF277 (zinc finger protein 277)
- ALDH1A3 (aldehyde dehydrogenase 1 family member A3)
- DHRS2 (dehydrogenase/reductase 2)
- NSA2 (NSA2 ribosome biogenesis factor)
- SNHG32 (small nucleolar RNA host gene 32)
- FOS (Fos proto-oncogene, AP-1 transcription factor subunit)
- BTG2 (BTG anti-proliferation factor 2)
- IGF2BP2 (insulin like growth factor 2 mRNA binding protein 2)
- FOXO4 (forkhead box O4)
- JUNB (JunB proto-oncogene, AP-1 transcription factor subunit)
- ATP9A (ATPase phospholipid transporting 9A)
- TSC22D3 (TSC22 domain family member 3)
- FBN2 (fibrillin 2)
- SLC16A6 (solute carrier family 16 member 6)
- H2AC25 (H2A clustered histone 25)
- NOP53 (NOP53 ribosome biogenesis factor)
- APOD (apolipoprotein D)
- ST6GALNAC2 (ST6 N-acetylgalactosaminide alpha-2,6-sialyltransferase 2)
- EFNA1 (ephrin A1)
- CALCOCO1 (calcium binding and coiled-coil domain 1)
- FEZ1 (fasciculation and elongation protein zeta 1)
- GRN (granulin precursor)
- IMPDH2 (inosine monophosphate dehydrogenase 2)
- GALNT7 (polypeptide N-acetylgalactosaminyltransferase 7)
- PGLS (6-phosphogluconolactonase)
- SEPTIN10 (septin 10)
- ELF3 (E74 like ETS transcription factor 3)
- KLF9 (KLF transcription factor 9)
- PIK3IP1 (phosphoinositide-3-kinase interacting protein 1)

Down-regulated or lower (70):
ACLY ACOT7 ALDOB ANPEP BRCA1 CCNE2 CD320 CDC25A CDC6 CDK2 CHEK2 CHORDC1 CSE1L CYCS DCXR DHCR7 DSCC1 DTL EBP ENO1 EREG EXO1 FADS1 FEN1 GABPB1
GGH GINS1 GINS2 GLIPR1 H4C3 HAT1 HSPA8 HSPH1 LAPTM4B MCM10 MCM5 MELK MYBL1 MYBL2 NME1 ODC1 PARP2 PCNA PDSS1 PKM PNP POLE2 PPIF PRPF4 PSMD1
PSMD14 PSMG1 PYCR1 RAB5IF RAD54B RANBP1 RFC3 RRM2 SDF2L1 SPTSSA SRM STRA13 TFRC TMPO TSPYL5 TUBA4A TUBB6 TUBG1 UCHL3 ZWINT
